Tcf21 Precursor Contribute Fibrous GSE44461 1
Homo sapiens, Enrichr library RNAseq Automatic GEO Signatures Human

Study: GSE44461
Set type: genes differentially expressed between conditions of a GEO RNA-seq study

Up-regulated or higher (250):
AADAC, ABI3BP, ACTA2, ADGRA2, AGFG1, AHNAK, AK4, AKT3, ALCAM, ALDH1L2, AP000769.1, AP1G1, ARL10, ARL6IP1, ARLN, ARRDC3, ASPH, ATP2B4, AXL, B4GALT1, BACH1, BDNF, BHLHE40, BNIP3, BNIP3L,
BTAF1, C1orf198, CACNA2D1, CALR, CALU, CAMK2D, CAV1, CBX1, CCDC80, CCL20, CCNI, CD109, CD200, CDH13, CEMIP, CERCAM, CHSY1, CLSTN1, CMYA5, CNN3, CNTN3, COL12A1, COL1A1, COL1A2, COL3A1,
COL4A4, COL5A1, COL5A2, COL6A3, COL7A1, COXFA4L2, CPD, CPE, CRABP2, CREB3L1, CRIM1, CYBRD1, DDAH1, DDHD2, DDIT4, DIPK2A, DISC1, DKK3, DOCK11, DPYSL3, DYNLT3, EDIL3, EEF1A1, EFEMP1, EFEMP2,
EGR2, ENO1, ENO2, ERO1A, ERRFI1, ETS1, FBLN2, FBN1, FBN2, FER1L4, FGF7, FGL2, FKBP9, FN1, FOSL2, FST, FZD7, GALNT15, GAPDH, GLT8D1, GPC6, GPR176, GPRC5A, GPRC5B, HEG1,
HGF, HILPDA, HIPK3, HIVEP1, HS2ST1, HSP90B1, HSPA5, HTRA1, IFITM3, IGF1, IGFBP3, IL13RA1, IL1R1, JADE1, KLF9, KRT18, LACC1, LAMB2, LBH, LDHA, LEPR, LIX1L, LMAN1, LOX, LOXL2,
MAPRE1, MBNL2, MED13L, MEIS1, MEST, MFGE8, MGP, MICOS10-NBL1, MOGS, MORF4L1, MTHFD1L, MTSS1, MTURN, MXRA5, MYCT1, MYH10, MYLK, MYOZ2, NDFIP2, NEK7, NIBAN1, NID2, NNMT, NTN4, NUCB2,
OGT, P3H1, P4HA1, P4HA2, P4HB, PAM, PCOLCE, PCSK6, PDIA3, PDIA4, PDLIM5, PFKFB3, PFKFB4, PGAM1, PGK1, PIM1, PLCL1, PLIN2, PLK2, PLOD1, PLOD2, PLS3, PNRC1, PNRC2, POFUT4,
PRG4, PSAT1, PTGES3, PTGFR, PTGIS, PTGS1, PTGS2, PTPRB, RAB11FIP1, RAB21, RARRES2, RBPJ, RCAN1, RCN3, RECK, RNF7, RORA, RSL24D1, RTN3, RUNX1, S100A10, SERPINH1, SFRP1, SFRP4, SGK1,
SH3BGRL, SH3BP5, SH3GLB1, SIPA1L2, SIRPA, SLC12A6, SLC16A3, SLC2A3, SLC38A1, SLC38A2, SMIM3, SMN1, SNTB1, SOCS5, SPARC, SPOCK1, SPOPL, SRSF5, STC1, STK17B, SULF1, SYNPO, TCAF1, TENM2, TENT5A,
TGFBI, THBS1, THBS2, TIMP1, TIMP3, TM4SF1, TMED8, TMEM181, TMEM47, TMEM59, TNFRSF10D, TNFRSF11B, TPBG, TPI1, TREM1, TSC22D1, VCAM1, VGLL3, VKORC1, VMP1, WSB1, WWC2, YAP1, ZDHHC9, ZNF770

Down-regulated or lower (250):
EVI2B, PARP14, MAP1A, OAS3, SLC12A2, MECOM, SLFN5, IFI44, FOSL1, PALS1, SQSTM1, VAT1, SPTLC3, XPC, CTSS, VHL, DKK1, HTATSF1, KDR, ANGPT1, AKR1C3, CTSK, HMOX1, GCLM, NES,
HMCN1, CRMP1, PRNP, NABP1, LDLR, MYO1B, GLIPR1, ALAD, SAMD9L, RFTN2, RND3, ERAP2, ASF1A, LAP3, PLPP3, SCG5, ARHGDIB, AKR1B1, ARHGAP18, STAT1, NPM1, NEDD4, WTAP, ADGRL4, BMP2,
AC023283.1, CCT5, TNPO1, CYCS, STMN1, DDX60, NRCAM, LPP, CLTA, TKT, TPX2, ISG15, UXS1, NRP1, STPG1, CFH, UCHL1, STX3, SKA1, XAF1, CABLES1, MMP3, EVI2A, GNG11, DDB1,
LPAR1, SLC25A13, ADH5, PSMD2, BIN1, FGF2, NBPF14, MGST1, MMP1, PSME2, NDUFS5, RGL1, ANK3, PSMA4, AHR, HMGA2, TNFAIP6, ASPN, ATP2B1, RP11-96O20.4, DYNC1I2, SFPQ, LHFPL2, MX2, SNX2,
G6PD, NCEH1, IDH1, PARP9, FILIP1, EMP1, NBPF19, NQO1, LIMS1, ANKRD36B, ANGPTL1, SLC7A11, CCND1, MVP, VPS13C, RFTN1, ATP8B1, AC079807.3, SAE1, INSIG1, TUBA1A, ALDH1A1, MPC2, STC2, TLE4,
DDX60L, SYT1, SUB1, ZNF106, DCN, TOP2A, IFI27, SAMHD1, SLC7A14, MX1, AMOTL1, RP11-443P15.2, LUM, SORBS2, SPART, CTSC, SLC3A2, TMEM119, STAT2, ZBTB20, EPSTI1, ALPK2, DNAJB4, CDK6, GBP1,
RMND5A, OAS1, PCDH9, ACO1, CXCL6, KPNA2, FDPS, PIK3C2A, DCAF13, SLC9A7, ABL2, BCLAF3, PDCD1LG2, TNC, VIPR1, CALD1, TXNRD1, LIPG, FER1L6, OSGIN2, MCTP1, TNIP3, TMSB4X, CLCN3, NBPF9,
ABCA9, MBP, CALM2, IDI1, RIGI, RESF1, PALM2AKAP2, YBX1, EHF, FRMD6, FLRT2, CDC37, ATP2C1, IFIT1, CCDC102B, CXCL5, SEMA3D, TOB2, RP11-673C5.1, HSPH1, PHF14, IFI44L, AKR1C1, NOTCH2NLA, SOD2,
DST, CNN2, ARHGAP29, PRDX1, ATP6V1A, BNC1, EXTL2, INPP4B, TGFBR2, CCL11, KCNK2, ACTN4, PGD, CLDN11, TALDO1, FNIP1, CXCL3, IGF2R, RAB27B, DCBLD2, CCL8, DBI, ABLIM3, COL8A1, SMC6,
VEPH1, IL1B, STAT6, SDCCAG8, LURAP1L, PIR, CENPF, HERC6, RALA, AKAP11, TCF21, CACYBP, FADS1, TMA7, SMARCE1, CLDN1, SVIL, SLC2A12, TNPO3, IL1A, ATP6V1C1, G0S2, TNIK, AKR1C2, AC010970.2
